# CPC020 HA1E 6H-BRD-K78373679-10.0

Organism: Homo sapiens
Source: Enrichr library LINCS L1000 Chem Pert
Set type: genes differentially expressed after treatment with a drug or compound
Resource: https://clue.io/

Up-regulated or higher (61):
KCNJ12, ATP2A3, ASMT, ARHGAP35, ADH5, CDV3, IGHM, STK38, CD4, FASTKD5, DHTKD1, CGA, ACTL7A, LOXL1, NRP1, PPFIBP2, COQ8A, RETREG2, MARS1, ACO2, EPHX2, LSM14A, CCNH, MACIR, ALOX5AP,
NFATC3, ADCY2, KCND3, AKAP13, BCL10, PSMA7, ATP2B1, PRX, TBC1D31, PTPN22, ITCH, AAK1, SLC27A3, BCKDK, ATN1, EIF4B, HERC4, PTK2B, AURKA, PPIA, CDC42, DHRS9, ZNF83, ASRGL1, ZNF821,
APRT, CTTN, GAR1, C6orf47, DNTTIP2, DTNB, ADCYAP1, PRG4, PHC1, HBB, PREPL

Down-regulated or lower (66):
AASDHPPT ABCA5 ABCA6 ABHD2 AKIRIN2-AS1 AKR1A1 ALDH7A1 ALPK1 AP3S2 APOOL ARHGAP25 ARNT2 ASMTL ATRAID ATXN10 ATXN2L BCLAF1 BMP8B CACNB2 CASK CCL5 CCR1 CCR9 CD7 CFLAR
CHD7 CIB2 CLEC4M DDX31 DNPH1 DYRK2 EHMT1 GABRA6 GMDS GPX3 H2BC8 HGF HOXA10 IL1R1 ISL1 JMJD7 KNOP1 KSR1 MAMLD1 MAP1LC3B MCTP1 NOX4 PCLAF PHKG2 PPP2R5D
PPP6R1 PRKCI RGS2 RPN1 STAMBP TBC1D9B TSKU TXNL4B VGLL4 XBP1 ZNF783 ZNF787 ZNF79 ZNHIT2 ZNHIT3 ZNHIT6
